Gene list: Ferulic acid_hTERT-HPNE
Species: Homo sapiens
Database: Harmonizome dataset Tahoe Therapeutics Tahoe 100M Perturbation Atlas
Description: Ferulic acid perturbation in hTERT-HPNE cell line (Tahoe Therapeutics)
Set type: drug perturbation
Association: gene-drug perturbation associations by differential expression of gene following drug perturbation
Measurement: gene expression by RNA-seq

Increased expression (100):
COL6A3 FN1 MYH9 MMAB MMP1 ATP13A3 P4HB JARID2 VEGFA EEF2 MYO10 TRIO DST FNDC3B KCNMA1 NAV1 SERPINE1 ADAMTS6 NDRG1 MAP4K4 FMNL2 MSN SPAG9 SEPTIN9 INHBA
HIVEP2 FAM13A COL6A2 UBA6 PDE8A UBR5 ARHGAP21 PLEC LAMC1 FLNA SIPA1L3 ELL2 BNIP3L CALD1 MACF1 CCL5 SGIP1 UACA RPL3 RUNX1 BHLHE40 ASAP1 TNS1 SPARC FAT1
SF3B1 HMGA2 MYO1B PICALM SOD2 HIPK2 SMTN APP MICAL2 COL6A1 MMP12 CDK19 REV3L LOC112694756 AKT3 LTBP1 FNDC3A ABCA1 MED13L COL5A2 KLF7 ITPR1 COL1A2 TRPC4 TNIP1
SETD5 KCNE4 PDE3A RICTOR DYNC1H1 COL5A1 DUSP10 PABPC1 HUWE1 ACTN1 TTC28 HNRNPA1 GREM1 CDH13 NFE2L1 COL4A1 CTBP2 SEMA5A COPA OXR1 PTK2 UBR4 EIF4G1 TGFBI HNRNPU

Decreased expression (100):
- VIM (vimentin)
- GAPDH (glyceraldehyde-3-phosphate dehydrogenase)
- HSPA5 (heat shock protein family A (Hsp70) member 5)
- TPT1 (tumor protein, translationally-controlled 1)
- MT2A (metallothionein 2A)
- FTL (ferritin light chain)
- TMSB10 (thymosin beta 10)
- RPLP1 (ribosomal protein lateral stalk subunit P1)
- EIF1 (eukaryotic translation initiation factor 1)
- RPL35A (ribosomal protein L35a)
- RPS6 (ribosomal protein S6)
- RPS24 (ribosomal protein S24)
- PTMA (prothymosin alpha)
- TIMP1 (TIMP metallopeptidase inhibitor 1)
- IER3 (immediate early response 3)
- RPS8 (ribosomal protein S8)
- RPL34 (ribosomal protein L34)
- HSP90B1 (heat shock protein 90 beta family member 1)
- HLA-B (major histocompatibility complex, class I, B)
- RPS19 (ribosomal protein S19)
- ACTG1 (actin gamma 1)
- RPL12 (ribosomal protein L12)
- RPLP2 (ribosomal protein lateral stalk subunit P2)
- TM4SF1 (transmembrane 4 L six family member 1)
- MARCKS (myristoylated alanine rich protein kinase C substrate)
- RPL11 (ribosomal protein L11)
- SRGN (serglycin)
- RPL32 (ribosomal protein L32)
- RPL23 (ribosomal protein L23)
- LGALS1 (galectin 1)
- RPS13 (ribosomal protein S13)
- CAVIN1 (caveolae associated protein 1)
- S100A6 (S100 calcium binding protein A6)
- RBM25 (RNA binding motif protein 25)
- RPS20 (ribosomal protein S20)
- CXCL8 (C-X-C motif chemokine ligand 8)
- RPS16 (ribosomal protein S16)
- COL1A1 (collagen type I alpha 1 chain)
- ALCAM (activated leukocyte cell adhesion molecule)
- ARL6IP1 (ARL6 interacting reticulophagy regulator 1)
- S100A9 (S100 calcium binding protein A9)
- HSP90AA1 (heat shock protein 90 alpha family class A member 1)
- RPL7A (ribosomal protein L7a)
- RPS21 (ribosomal protein S21)
- UBC (ubiquitin C)
- RPS25 (ribosomal protein S25)
- RPL37A (ribosomal protein L37a)
- BTG1 (BTG anti-proliferation factor 1)
- RPS23 (ribosomal protein S23)
- RPL9 (ribosomal protein L9)
- RPL27A (ribosomal protein L27a)
- RPS29 (ribosomal protein S29)
- RPS15 (ribosomal protein S15)
- RPS14 (ribosomal protein S14)
- RPL8 (ribosomal protein L8)
- RPL35 (ribosomal protein L35)
- RPLP0 (ribosomal protein lateral stalk subunit P0)
- NAP1L1 (nucleosome assembly protein 1 like 1)
- ZBTB20 (zinc finger and BTB domain containing 20)
- PNRC1 (proline rich nuclear receptor coactivator 1)
- VDAC1 (voltage dependent anion channel 1)
- RPL26 (ribosomal protein L26)
- CANX (calnexin)
- RPL13A (ribosomal protein L13a)
- SF3B2 (splicing factor 3b subunit 2)
- RPL27 (ribosomal protein L27)
- RPL28 (ribosomal protein L28)
- SP100 (SP100 nuclear body protein)
- H3-3B (H3.3 histone B)
- GCC2 (GRIP and coiled-coil domain containing 2)
- TAF1D (TATA-box binding protein associated factor, RNA polymerase I subunit D)
- SLC38A1 (solute carrier family 38 member 1)
- IRF2BP2 (interferon regulatory factor 2 binding protein 2)
- HLA-E (major histocompatibility complex, class I, E)
- MYL12B (myosin light chain 12B)
- RPL37 (ribosomal protein L37)
- RPL10A (ribosomal protein L10a)
- IFITM3 (interferon induced transmembrane protein 3)
- MORF4L2 (mortality factor 4 like 2)
- RPL38 (ribosomal protein L38)
- RPS11 (ribosomal protein S11)
- RPS27A (ribosomal protein S27a)
- ERO1A (endoplasmic reticulum oxidoreductase 1 alpha)
- RPL31 (ribosomal protein L31)
- TXNIP (thioredoxin interacting protein)
- RPL36 (ribosomal protein L36)
- ARF1 (ARF GTPase 1)
- EIF4A1 (eukaryotic translation initiation factor 4A1)
- RPS5 (ribosomal protein S5)
- RPL5 (ribosomal protein L5)
- UQCRB (ubiquinol-cytochrome c reductase binding protein)
- RRBP1 (ribosome binding protein 1)
- RPL36A (ribosomal protein L36a)
- RTN4 (reticulon 4)
- HMGB1 (high mobility group box 1)
- RPL7 (ribosomal protein L7)
- RPS3 (ribosomal protein S3)
- ATP5F1E (ATP synthase F1 subunit epsilon)
- SLC25A36 (solute carrier family 25 member 36)
- SQSTM1 (sequestosome 1)
